# Clopidogrel_NCI-H1792

Organism: Homo sapiens
Source: Harmonizome dataset Tahoe Therapeutics Tahoe 100M Perturbation Atlas
Set type: drug perturbation
Association: gene-drug perturbation associations by differential expression of gene following drug perturbation
Measurement: gene expression by RNA-seq

Clopidogrel perturbation in NCI-H1792 cell line (Tahoe Therapeutics)

Increased expression (100):
NAMPT SOD2 SMAD3 FNDC3B RBMS3 HIF1A GPRC5A RBM39 PRELID2 DSCAM HSPA5 USP34 EFNA5 TRIO NAV2 KDM3A OGA FBXL13 CTNND1 HSP90AB1 GOLGA4 OS9 FAM20C AKAP12 NCOA7
TAS2R14 ITGB1 PDE4D RUNX1 DYNC1H1 NPC1 ELL2 PJA2 RB1CC1 SIPA1L1 NBAS FAM13A KMT2C AKAP9 SPAG9 PTGS2 CANX TFPI LRRC49 DOCK5 APP TAF1D MYH9 TMTC2 AP3B1
CALU ZNF292 NGLY1 KANSL1 BACE2 CNOT2 PPFIBP1 TPR KDM2A GBE1 NPM1 EIF3B BIRC6 SBF2 RAD51B HNRNPA1 YME1L1 SEC23A SKAP2 UBR4 YEATS2 MAP2K1 CD44 EIF2AK3 ZFC3H1
IMMP2L MON2 SUN1 COG5 BASP1 METTL15 SLC6A6 MARCHF6 UBE2O KLF7 MIB1 EIF4A2 USP9X FHIP1A SAMD4A TBC1D5 RARB GPHN PTPRR HDLBP FAM107B NAP1L1 BZW1 PDK3 RPL4

Decreased expression (100):
GAPDH, FN1, TMSB10, GLCCI1, ITPR1, FTL, IGFBP3, LOX, HMGA2, CAMK1D, P4HB, TIMP1, FTH1, NRG1, DPYD, NTN4, SCD, HMGA1, NDRG1, STC1, SERPINE2, TFPI2, MEF2A, PSD3, SEMA3A,
MTSS1, CDH13, EGR1, SYT1, PRR16, NRP1, LOC102724023, PTMA, PITPNC1, MAP1B, PHLDA1, ANTXR2, CLMP, RAI14, POTEF, EDIL3, ANKRD28, S100A6, ITGB3, MAGI2, PRRX1, RASAL2, AADAC, SNX9, WLS,
PFN1, VRK2, MAP1LC3B, TGFB1, BMPR2, PDIA3, APBB2, ENO2, PKM, ERO1A, CDK14, GNB1, NHS, ANK3, S100A10, TIMP3, FOSB, OXSR1, ITGA2, TRPS1, PRSS23, CDK2AP2, RPL28, RPS19, NAV3,
FBN1, LGALS1, ZFP36L1, MECOM, ASAP1, RBPJ, ARL4C, LGALS3, ATF7, CACNA2D1, RPL35A, CP, PLIN2, FHL2, ZNF804A, ABCA6, LTBP1, CCDC88A, IFI44L, BMERB1, RGS17, SEPTIN9, HILPDA, RND3, MSRB3
